IRF8 KD HUMAN GSE50588 CREEDSID GENE 2826 UP
Homo sapiens, ChEA3 benchmark signatures

Content: genes that go up after a single transcription factor is knocked out, knocked down or overexpressed (GEO study)

Genes (284):
A2M AASS ACKR3 ACP4 ADAM19 ADH5 ADPRS AGO1 AIMP2 ALDH2 ALDOC ALKBH6 ANKRD37 AP4E1 AQP9 ARHGDIA ARHGEF39 ARIH2OS ARRDC3 ARV1 ASB2 ASB3 ASF1A ATXN1 BAZ2B
BHLHE40 BIRC3 BNIP3L BORA C1GALT1 CACNA1S CALML4 CARHSP1 CASP1 CASP4 CAVIN3 CBR3 CCL17 CCL22 CCR7 CD1C CD1D CD274 CD69 CD82 CD96 CDC42BPA CDH15 CDK5R1 CDKN1B
CENPQ CENPW CEP128 CEP135 CEP55 CGN CHCHD5 CHD6 CHI3L2 CHORDC1 CIITA CISD3 CKAP2 CLDN10 CLEC2D CLEC4G CMAS CMTM7 CNN3 CNR1 CNTRL COL5A1 COMMD8 CPLANE2 CREBBP
CRYBG1 CSNK1A1 CXCL10 CXCL8 CXCL9 CXCR4 CYB5R2 DDRGK1 DDX60 DENND3 DESI2 DICER1 DPYSL4 DUSP1 DYNLL1 DYNLRB1 DYNLT1 EAF1 EAF2 EAPP EGR1 ELK1 ENPP2 ENPP4 EPSTI1
ERH ERICH3 FBXO10 FCER2 FCRL4 FFAR2 FMNL3 FOS FOSL2 FRMD3 FSCN1 FUNDC1 FUT8 GABPB1 GALE GBP4 GCA GPER1 GPKOW GRAMD1A GTF2H1 HCCS HILPDA HK1 HLA-DOB
HVCN1 ID2 IFIT3 IGF2R IL1B IL32 ING2 INSIG2 INTS2 IP6K1 ISG20 ITGA1 ITPK1 IVNS1ABP KATNB1 KCNMB1 KIF1B KLHL13 LACTB LDHA LRRC8B LSM5 LTA MAL MAP2K2
MAP3K1 MEGF8 MGAT5 MGMT MID1IP1 MIPEP MOB3A MRTFA MSRB1 MT1A MTMR4 MX2 N4BP2L1 NDUFAF4 NFE2L3 NIPA1 NIPSNAP3A NISCH NPL NR3C1 NR4A2 NRAV NSMCE3 NUB1 NUDT14
NUDT15 NUDT9 NUP62 OAS3 OR7G2 PAK2 PARP10 PEX11A PFKFB3 PFKFB4 PFKL PFKP PGK1 PGM1 PI4K2B PIGR PIK3IP1 PKM PKMYT1 PLEC PLS3 POFUT4 POLE2 POLR1D PPP1R14A
PRAF2 PRICKLE3 PRR32 PRRG4 PRRT3 PSMC3IP PTGER4 R3HDM1 RAB33A RASSF4 RASSF7 REL RGS2 RNF7 RP2 RPEL1 RPL13P5 RPL37A RPL8 RSAD2 S100A10 S100A9 SCAMP2 SEMA6A SEPTIN7
SERPINB6 SIVA1 SKAP2 SLC16A3 SLC25A10 SLC25A43 SLC2A1 SMAD7 SMARCA2 SNRPD1 SP140 SPRY1 SSTR2 STARD4 STC2 STX4 TAF12 TAF4 TAOK1 TAPBP TBC1D10A TBX21 TC2N TGM5 THG1L
TICAM1 TMEM119 TMEM160 TMEM200A TMEM45A TMEM91 TMSB15B TNFRSF4 TNFRSF9 TNIP1 TOGARAM1 TOMM70 TRABD2A TRIT1 TTC1 TUBB2B TXNDC9 TYMP U2AF1 UBB UBE2T UCK2 UPB1 USF2 VPREB3
WDR83 WEE1 XRCC2 YEATS2 ZCCHC7 ZFP36 ZNF222 ZNF296 ZNF552
